# BMS-927711

Organism: Homo sapiens
Source: Enrichr library LINCS L1000 Chem Pert Consensus Sigs
Set type: genes differentially expressed after treatment with a drug or compound
Resource: https://maayanlab.cloud/sigcom-lincs/#/Download

Up-regulated or higher (245):
SDF2L1, AGTR1, PELI1, TRIM14, RUNX1, CAMSAP2, HILPDA, UPK3B, CA10, CLIC5, TRAPPC3, SIK1, IGF1, ADGRF5, PDZD2, RTN2, TEX10, FBP1, METTL9, PCLAF, C7, EVI2A, PPARG, PODXL, CD36,
MSLN, DNA2, RAPGEF4, TNNT1, RAB8A, PPP1R3C, RESF1, CALD1, MYL1, SEC24D, CHST15, FRZB, FBXO3, SOWAHC, TGFB1I1, DNMT1, NVL, STON1, PEG10, FIS1, LYPLA1, TULP3, PLAAT3, NPTX2, BAG1,
DDX3X, PSD3, TCEA2, DCAF10, PRKAR2B, FLRT3, HSPA13, SLC38A2, CDH11, LSM5, MYLK, GAS1, CSRP2, SAP30, NUSAP1, ANOS1, ADGRL2, DES, BASP1, CA3, FEN1, LGR4, EIF3A, CXCL14, NDUFB2,
ARHGDIB, LOX, DNAJC9, IPO9, GNE, DEGS1, SGK1, NAA15, CNPY3, TSPAN8, ANGPT2, OSBPL10, LYPD1, THAP11, BICD1, MTCL1, SPRY1, ITPRID2, DDX39A, STK10, SLC1A1, MRPS2, PKP2, IMPDH1, MYH10,
CHAC1, LIMCH1, NDNF, TGFB1, PLAT, ASS1, REEP1, EDNRA, LAMB1, HOMER3, ATP2A2, IFRD2, MBOAT7, KAZN, SV2C, MYBPC1, DNAJC12, CDC25A, TNNC2, TMEM158, CD55, NPAS2, SNAI2, MEIS2, AMIGO2,
EHD3, JCHAIN, MMP10, THBS1, NXN, AKR1B1, NRP1, ARHGAP29, TCIM, DOCK4, UPK1B, B4GALT3, IKZF1, MMP2, AQP3, FASN, ARMCX2, MRPL34, NETO2, TSPAN12, WWTR1, ZNF395, SNAP25, S100A4, AMPD1,
GPRC5B, MECOM, EDEM3, POLE2, NDUFB6, DAB2, BCAR3, ALOX5AP, PIP, IRAK1, ZC3HAV1, TTN, PYCARD, MSRA, MEST, COL4A3, TNNI2, LPL, TLR4, LRRC17, CUL1, KLHL41, CCR2, MEIS1, SPATS2L,
NNMT, PDE10A, PTGS2, ATXN7, RGS4, BICC1, TIMM17A, TBC1D9, ASNS, CHODL, P3H2, ARG2, OPN3, CD320, FANCG, STK17A, STAP2, PHF10, SHB, PCNA, ALOX5, ANXA2, MET, ATXN1, ATAD2,
EPHA3, SDC2, ABCC4, PAEP, LRRN3, UBE2E3, PDLIM3, CYCS, GGCT, PLK2, DAPK1, IL1RAP, RBPMS, SLF2, FKBP11, TMEM100, ARNT2, CCNB2, RGCC, INHBA, OGN, CASP8, MSMB, SLC26A2, TIMP1,
SLC25A6, NPY1R, RIN2, NES, FILIP1L, CASP10, PLK1, CP, TFF1, POLE3, PAPSS2, PDLIM2, STUB1, CAPN2, SLC7A5, BCAT1, RET, PTN, CFI, TMSB15A

Down-regulated or lower (246):
PLAU, CALM3, ENPP1, SLC4A1, CTSZ, ALB, CADM1, S100A7, SERINC3, MT2A, TFPI, APOC2, OLFM4, GLUL, RUBCNL, SPP1, PIP4K2C, MAGEA3, TFDP2, CCL18, GM2A, ARG1, PI3, PRKCQ, SRC,
DDB2, MFGE8, ADIRF, CRYL1, EPHX1, FOXO4, TPSB2, EAPP, KRT16, ST6GALNAC2, TF, AOC1, IFI6, EGR1, LTBP1, SNCA, MT1M, APOC3, CTSB, SERPINB5, STK3, MYB, EPHB2, AKR1B10, ARAP2,
CLU, APLP2, IFITM1, IRF1, MGST3, TPSAB1, UCHL1, TENT5A, CD9, SAT1, CAB39, CTSH, MT1F, MMP9, DHRS1, WASHC4, CAPN3, RIPK2, RELB, ZBTB16, BIK, ALCAM, E2F2, REG3A, NPDC1,
EFHD1, PER2, KLHL24, TPD52L2, BAMBI, NRN1, EPHX2, STK26, CALCOCO2, PDLIM1, XK, NEBL, PAQR6, CCN3, HEXA, RRAGD, SQSTM1, MT1HL1, MAPK13, ESD, DNAJC6, JAG1, TPD52L1, CHFR, S100B,
IFI27, ATP11B, LY75, S100A8, CDC20, SATB2, CHI3L2, ENPP4, TMCC2, CD44, TUBB2A, PLTP, TNFAIP3, CHI3L1, UGT2B17, ATF3, RAB38, CEBPD, SPINT2, MMP12, MSX1, LAMP3, SNX11, SDC4, NQO1,
MT1G, APOA1, MT1X, ELOVL1, SELENOP, MT1E, ATP2B4, CDC42, DUSP22, PCDH9, ENPP2, AGT, TSNAX, GPER1, TRAF1, ADGRG6, RARRES1, ADD3, CRIP1, KRT6B, DCT, DNASE1L3, GPR137B, CXCL10, NFKB1,
DUSP5, CA2, SELL, ANPEP, MPP1, LY6D, R3HDM2, CCDC92, ACKR3, ADAMDEC1, CLCA1, BCL2A1, PTBP2, MPO, MT1H, LGALS3, CAPG, PEBP1, ALAS2, AQP1, LAMC2, IPO13, APLP1, CAMK2N1, RAB11FIP2,
PTX3, PSEN1, EBI3, TSPAN7, LAP3, SLC39A4, SELE, IDO1, KYNU, GLDC, CST3, CYP2E1, TSPAN5, SFN, TBCB, HP, IGFBP5, CDKN1A, PMEL, PSAP, PJA2, KRT5, SPRR1B, TNFRSF11B, SERPINE2,
NPC2, FERMT2, TOX, CCR7, MAL, SKAP2, GCA, PFN2, ID1, ATP6V0E2, HBD, SERPINB2, CHIT1, PHACTR1, RAD9A, GATA2, USP11, KIF1A, SERPINA1, SLC37A1, PLEKHB1, SESN1, TSC22D1, TALDO1, AHSP,
F3, RAB25, SLC27A2, KRT6A, ABLIM1, DRC9, TYRP1, FAM171A1, CSF2RB, IRF4, DNAJB1, RCAN1, ATP8A1, SERPINI1, FUCA1, HSPA6, GPM6B, TDRD7, ASCL1, TREM1, GLUD1
